Organism: Homo sapiens
Source: Harmonizome dataset LINCS L1000 CMAP Chemical Perturbation Consensus Signatures
Set type: small molecule perturbation
Association: gene-small molecule associations by differential expression of gene following small molecule perturbation
Measurement: gene expression by L1000 assay

Increased expression (213):
POLR2K, TSPAN3, ATP6V1C1, CHMP5, NAA35, GTF2A2, VPS13A, FAS, MRPL13, MPC2, LAMTOR5, PSMD12, TMEM230, STAM2, ANKRA2, WASHC3, ANAPC10, AUH, PSMD10, RIDA, ABCD3, PUM2, DAZAP2, ENY2, MOB4,
NDUFB6, TAF9, PIGP, MSR1, CYB5R4, DCTN6, LSM3, COX7B, GTF3C3, SAR1B, TMEM14B, ID2, ECHDC1, MRE11, ZC3H15, OGT, NFYB, COMMD10, SNRPG, NDUFB3, MBTD1, SMC2, NDUFS1, PTPN22, PEX13,
METAP2, ACOT13, HLA-DPA1, MTX2, EBAG9, MATR3, FCF1, CD69, RNFT1, SMIM8, RANBP9, PTPRC, CDKL3, RAB3GAP2, MAT2B, RAB4A, JAKMIP2, HLA-DRA, LHX6, TSPAN6, NOAZFP, ADPRM, UBE2V2, COX7C, ELOC,
N4BP2L1, MCCC2, RGS1, DYM, SPTSSA, LYPLA1, RAB1A, RSL24D1, GHITM, UBE2K, UBE2B, SELENOF, RPS27L, PHC3, DPM1, SELENOT, HGF, MYCBP, PRKRA, ARL1, VAMP7, IKZF2, ZBTB1, TPRKB, SDHB,
DCAF6, OLR1, LAMTOR3, TRA2A, ACYP2, RPRD1A, SMAD9, ATRX, CLDND1, SS18, PSMA3, SSR1, RPS7, KCNJ8, NSUN6, PSMA5, PIGH, TPGS2, TNNI3K, CNIH1, RAP1A, TM2D1, CREBZF, RB1CC1, ETFA,
FCGR2B, ATP6V1G1, FDX1, MERTK, ABHD3, EML4, ATXN1, SH3GLB1, ITPR1, ZNHIT3, SNAI2, SREK1, MDH1, RAP2C, ITGA2, CAPN7, PPIC, FMR1, ASF1A, ORC3, EOLA1, ACP1, RAB9A, MRPL39, YAF2,
MPC1, CDK7, TLR7, PPP6C, SLBP, TM6SF1, CLIC2, CSAD, PHF20L1, F8, NDUFS4, CRYZ, CHMP2B, RTCA, SDHD, PEX3, GPR22, SKP1, FZD6, SOS1, NDUFV2, TPP2, ERBIN, HLA-DMB, METTL5,
DCTN4, CYTL1, HSBP1, EAPP, KCNK1, DSG2, SNAPC3, SPTLC1, MRPL42, NCBP1, ADI1, TMED10, UQCRQ, NUDT6, BAG2, DCPH1, NCK1, DCLRE1C, PKN2, SRSF10, SLCO2B1, RPL26L1, EEF1E1, GLRX3, TUSC3,
PTS, HIGD1A, NEK1, DCHS1, TRAM1, SAP30, CEP295, TRMT11, ASXL2, MRPS33, GDF9, EIF5, NAPG

Decreased expression (363):
DOHH, DAPK3, SLC12A9, RANGAP1, VARS1, MAP2K2, CDK10, PRKCSH, SIX5, NELFB, MAN1B1, ADORA1, LSR, DNAJC11, AGAP2, CCDC9, USP5, NDUFV1, PICK1, TMEM222, SGTA, SYMPK, UBXN6, CPTP, QTRT1,
C1orf216, ACP2, RANBP3, TRIM28, HSPBP1, PKN1, ATAD3A, CLSTN3, CLUH, TSPAN4, SLC22A17, PKP3, POLD2, SNRNP70, SLC12A4, EIF3B, ABCA2, CDC34, TBL3, TSSC4, MTG1, ZNF787, XAB2, ZBTB17, PSMD3,
CHERP, INTS11, AURKAIP1, EGLN2, COL18A1, SNPH, SRRT, OGFOD2, PHB2, PLOD3, SNRPA, PPAN, SARS2, WRAP53, RNPEPL1, HGH1, SLC38A12, IGF2BP2, RHBDD3, NOC2L, RBM42, ZNF768, ARHGEF1, ATP5F1D, LZTR1,
ZDHHC18, PPP2R1A, MYH7B, PANK4, REX1BD, IRF3, RNF126P1, TELO2, ECSIT, PRPF19, MVD, RECQL5, SF3A2, ACADVL, PGLS, TBKBP1, PHLDB1, AKAP8L, RNF126, KCTD17, DMTN, CELA2A, POLD1, SDF4, BBC3,
CPSF1, CCDC85B, CLBA1, ZNF358, TUBB3, HIF3A, BRMS1, NFKBIL1, ERCC2, S100A12, WNT4, HGS, TWF2, GNB1, VPS9D1, PIGQ, ZNF444, GDPD5, SMG5, MAPK8IP1, MRM1, JUND, CD2BP2, TNIP1, XRCC6,
TBX19, CIC, INTS15, MED16, EEF2, NAP1L4, IMPDH2, GSDMD, CHMP1A, SMARCD1, PTBP1, LRRN2, STARD3, ZNF580, SLC6A8, ARFGAP3, TRAPPC9, TCL6, LRRC47, IER2, ZMIZ2, INTS5, TAF15, MOGS, RXRB,
SLC38A10, TOR3A, SAFB, PFKL, TXNRD2, HMCES, CDH15, RNPS1, CSK, TBCD, DLGAP4, CHD8, TOP3A, IRF2BP1, EXOC3, PPP6R2, PRL, NDST1, MBD3, YJU2, FLOT2, TCF25, RIC8A, GTF3C1, ACTR1A,
ARFGAP2, PACSIN2, OTOR, TEAD4, STK11, TMEM121, SIPA1, VPS51, BABAM1, LONP1, DDX54, A4GALT, KLF13, EPN1, CLIP2, NECTIN2, THOP1, GBF1, MAPK11, PSD, TMEM147, TAOK2, MPST, TBC1D17, ENO2,
SLC52A2, NDUFS7, RNF208, CELA2B, TRMT61A, GIT1, CROCC, LMNB1, PCGF2, PIP5K1C, SSNA1, DHX34, HTT, TCF15, ABHD17A, CHRD, LPCAT1, PNKP, ACTN4, LIG1, PELP1, SGSH, NMT1, DVL1, NUCB1,
FASTKD4, MAZ, SUGP1, CES1P1, POLRMT, APC2, MLST8, PLCH2, TMEM132A, ACTN1, ATP13A1, RRBP1, FAAP100, MAPK3, BRD9, NPEPL1, PLEKHM2, FIBP, BCORL1, ZNF205, HACL2, PRR36, SPOUT1, IP6K1, SEC61A1,
CACTIN, WDR18, ZFP36L1, OAZ2, SLC25A11, U2AF1, ABCB8, GPC1, PTDSS2, DHX30, XPO6, RIN1, MUL1, ERBB2, NSUN5, INS, ABCF3, NCF1C, MGAT1, INTS1, RNF40, RBM10, PPDPF, FBRS, BOK,
FRAT2, FAM131A, PIAS4, BSCL2, RCC1L, ZNF668, FGF17, FURIN, CCDC106, FOXM1, OGFR, DNAJB2, PSMD13, MRPL4, ARL6IP4, MMP17, MYBL2, HRAS, REEP2, HPS6, PNPLA6, PLD3, MAPK8IP2, NME3, PSEN2,
UQCRC1, BTBD2, RUVBL2, LDLRAP1, COLGALT1, WSCD1, MYBBP1A, POMGNT1, CHST8, CD151, SCRIB, EHD1, RNF187, E4F1, CLPTM1, MIIP, KCTD2, TOMM40, NCDN, BIN1, ADAMTS7, PIN1, AP2S1, PIMREG, PRKRIP1,
LMNB2, SLC25A22, ARMH3, CCDC81, KRI1, CSNK1E, RBM38, FKBPL, STOML1, MFN2, FZR1, ELL, BIK, CENPT, MAP4K2, PRKAR1B, FBL, NAT9, AP2M1, CAPN10, CLN6, TOP6BL, WDR46, ARPC4, ARHGAP35,
PLEKHG3, TIMM44, UBE2S, PRPF6, ABCA7, SPSB3, SGSM3, DGKZ, WDR13, YWHAE, ATP6V0A1, PPM1G, TNFRSF10C

Set: BRD-K40103182
